procyclidine-2991
Homo sapiens, Harmonizome dataset CMAP Signatures of Differentially Expressed Genes for Small Molecules

Set type: small molecule perturbation
Association: gene-small molecule associations by differential expression of gene following small molecule perturbation
Measurement: gene expression by microarray

Increased expression (99):
- ABAT (4-aminobutyrate aminotransferase)
- ABCA1 (ATP binding cassette subfamily A member 1)
- ABHD2 (abhydrolase domain containing 2, acylglycerol lipase)
- AFF3 (ALF transcription elongation factor 3)
- ALS2CL (ALS2 C-terminal like)
- AP4E1 (adaptor related protein complex 4 subunit epsilon 1)
- AP4S1 (adaptor related protein complex 4 subunit sigma 1)
- APC2 (APC regulator of Wnt signaling pathway 2)
- ARL2BP (ARF like GTPase 2 binding protein)
- ATP9A (ATPase phospholipid transporting 9A)
- BCAS3 (BCAS3 microtubule associated cell migration factor)
- BEND5 (BEN domain containing 5)
- CALD1 (caldesmon 1)
- CD300C (CD300c molecule)
- CD58 (CD58 molecule)
- CDK2 (cyclin dependent kinase 2)
- CLEC4M (C-type lectin domain family 4 member M)
- COX6A2 (cytochrome c oxidase subunit 6A2)
- CSNK1G1 (casein kinase 1 gamma 1)
- DGCR8 (DGCR8 microprocessor complex subunit)
- DHODH (dihydroorotate dehydrogenase (quinone))
- DLGAP1 (DLG associated protein 1)
- DNAI2 (dynein axonemal intermediate chain 2)
- DNPEP (aspartyl aminopeptidase)
- DRD2 (dopamine receptor D2)
- DSTYK (dual serine/threonine and tyrosine protein kinase)
- EDNRB (endothelin receptor type B)
- ENTPD7 (ectonucleoside triphosphate diphosphohydrolase 7)
- FCAR (Fc alpha receptor)
- FCMR (Fc mu receptor)
- FDPS (farnesyl diphosphate synthase)
- FGFBP1 (fibroblast growth factor binding protein 1)
- FHL1 (four and a half LIM domains 1)
- FJX1 (four-jointed box kinase 1)
- FMO5 (flavin containing dimethylaniline monoxygenase 5)
- FXYD2 (FXYD domain containing ion transport regulator 2)
- FYB1 (FYN binding protein 1)
- GABRA1 (gamma-aminobutyric acid type A receptor subunit alpha1)
- GRIA3 (glutamate ionotropic receptor AMPA type subunit 3)
- GZMK (granzyme K)
- HAAO (3-hydroxyanthranilate 3,4-dioxygenase)
- HSD3B2 (hydroxy-delta-5-steroid dehydrogenase, 3 beta- and steroid delta-isomerase 2)
- HSPB8 (heat shock protein family B (small) member 8)
- IFIH1 (interferon induced with helicase C domain 1)
- IGHG1 (immunoglobulin heavy constant gamma 1 (G1m marker))
- IRF5 (interferon regulatory factor 5)
- ITGA8 (integrin subunit alpha 8)
- KDSR (3-ketodihydrosphingosine reductase)
- KIF24 (kinesin family member 24)
- KLHL18 (kelch like family member 18)
- LDLR (low density lipoprotein receptor)
- LIG4 (DNA ligase 4)
- LILRA4 (leukocyte immunoglobulin like receptor A4)
- MAB21L2 (mab-21 like 2)
- MAPRE3 (microtubule associated protein RP/EB family member 3)
- MFAP3L (microfibril associated protein 3 like)
- MIOS (meiosis regulator for oocyte development)
- MPZL1 (myelin protein zero like 1)
- MRPS12 (mitochondrial ribosomal protein S12)
- NDRG2 (NDRG family member 2)
- NLRP1 (NLR family pyrin domain containing 1)
- NOX1 (NADPH oxidase 1)
- OBSCN (obscurin, cytoskeletal calmodulin and titin-interacting RhoGEF)
- P4HA2 (prolyl 4-hydroxylase subunit alpha 2)
- PAX5 (paired box 5)
- PCDHGA8 (protocadherin gamma subfamily A, 8)
- PDE4A (phosphodiesterase 4A)
- PDGFB (platelet derived growth factor subunit B)
- PEX26 (peroxisomal biogenesis factor 26)
- PIGR (polymeric immunoglobulin receptor)
- PLCG1 (phospholipase C gamma 1)
- PRM1 (protamine 1)
- PTGDR2 (prostaglandin D2 receptor 2)
- PTPN11 (protein tyrosine phosphatase non-receptor type 11)
- RNF25 (ring finger protein 25)
- ROR1 (ROR family WNT receptor 1)
- SAA3P (serum amyloid A3, pseudogene)
- SEMA6A (semaphorin 6A)
- SLC22A1 (solute carrier family 22 member 1)
- SLCO3A1 (solute carrier organic anion transporter family member 3A1)
- SMAD5 (SMAD family member 5)
- SNED1 (sushi, nidogen and EGF like domains 1)
- SNRNP200 (small nuclear ribonucleoprotein U5 subunit 200)
- SPACA9 (sperm acrosome associated 9)
- SPN (sialophorin)
- SRCAP (Snf2 related CREBBP activator protein)
- SSBP2 (single stranded DNA binding protein 2)
- ST8SIA4 (ST8 alpha-N-acetyl-neuraminide alpha-2,8-sialyltransferase 4)
- STAG3L4 (STAG3 cohesin complex component like 4 (pseudogene))
- STK3 (serine/threonine kinase 3)
- TBC1D22B (TBC1 domain family member 22B)
- TMEM63A (transmembrane protein 63A)
- TNNT3 (troponin T3, fast skeletal type)
- TRPS1 (transcriptional repressor GATA binding 1)
- USB1 (U6 snRNA biogenesis phosphodiesterase 1)
- XRCC4 (X-ray repair cross complementing 4)
- XRCC6 (X-ray repair cross complementing 6)
- ZBTB20 (zinc finger and BTB domain containing 20)
- ZNF442 (zinc finger protein 442)

Decreased expression (97):
- GPRC5C (G protein-coupled receptor class C group 5 member C)
- CACNB4 (calcium voltage-gated channel auxiliary subunit beta 4)
- PLA2G3 (phospholipase A2 group III)
- PIPOX (pipecolic acid and sarcosine oxidase)
- CRISPLD2 (cysteine rich secretory protein LCCL domain containing 2)
- PCBP4 (poly(rC) binding protein 4)
- LY6D (lymphocyte antigen 6 family member D)
- RBM12B-AS1 (RBM12B antisense RNA 1)
- RTL10 (retrotransposon Gag like 10)
- RAB3D (RAB3D, member RAS oncogene family)
- EYA3 (EYA transcriptional coactivator and phosphatase 3)
- CPNE7 (copine 7)
- ZNF280A (zinc finger protein 280A)
- TMEM212 (transmembrane protein 212)
- PIP (prolactin induced protein)
- ABCG2 (ATP binding cassette subfamily G member 2 (JR blood group))
- ANXA2P3 (annexin A2 pseudogene 3)
- PRSS12 (serine protease 12)
- CD79A (CD79a molecule)
- H2BC15 (H2B clustered histone 15)
- SCUBE3 (signal peptide, CUB domain and EGF like domain containing 3)
- PFN2 (profilin 2)
- ANKRD2 (ankyrin repeat domain 2)
- HDAC7 (histone deacetylase 7)
- KCNA6 (potassium voltage-gated channel subfamily A member 6)
- NAA80 (N-alpha-acetyltransferase 80, NatH catalytic subunit)
- GPC3 (glypican 3)
- ZNF81 (zinc finger protein 81)
- IRF1 (interferon regulatory factor 1)
- RBFOX1 (RNA binding fox-1 homolog 1)
- TRAF2 (TNF receptor associated factor 2)
- TNS2 (tensin 2)
- ODF2 (outer dense fiber of sperm tails 2)
- IBSP (integrin binding sialoprotein)
- MYL5 (myosin light chain 5)
- SMPD2 (sphingomyelin phosphodiesterase 2)
- COPG2IT1 (COPG2 imprinted transcript 1)
- MYBL1 (MYB proto-oncogene like 1)
- CCDC198 (coiled-coil domain containing 198)
- CYP7B1 (cytochrome P450 family 7 subfamily B member 1)
- CYP2U1 (cytochrome P450 family 2 subfamily U member 1)
- VEGFB (vascular endothelial growth factor B)
- MUC2 (mucin 2, oligomeric mucus/gel-forming)
- CD79B (CD79b molecule)
- HOXA2 (homeobox A2)
- ERMAP (erythroblast membrane associated protein (Scianna blood group))
- GNRH1 (gonadotropin releasing hormone 1)
- AGPAT4 (1-acylglycerol-3-phosphate O-acyltransferase 4)
- FCER1A (Fc epsilon receptor Ia)
- CNN1 (calponin 1)
- MINAR1 (membrane integral NOTCH2 associated receptor 1)
- EEF1A2 (eukaryotic translation elongation factor 1 alpha 2)
- ZXDB (zinc finger X-linked duplicated B)
- JPH3 (junctophilin 3)
- CCRL2 (C-C motif chemokine receptor like 2)
- RAB3IL1 (RAB3A interacting protein like 1)
- LOC57399
- ACTR8 (actin related protein 8)
- ADGB (androglobin)
- CNPY4 (canopy FGF signaling regulator 4)
- TTLL1 (TTL family tubulin polyglutamylase complex subunit L1)
- CEP295 (centrosomal protein 295)
- C5AR1 (complement C5a receptor 1)
- BTF3P11 (basic transcription factor 3 pseudogene 11)
- SLC9A2 (solute carrier family 9 member A2)
- CD9 (CD9 molecule)
- FBXO40 (F-box protein 40)
- LTBP2 (latent transforming growth factor beta binding protein 2)
- CHRNB1 (cholinergic receptor nicotinic beta 1 subunit)
- TIGD6 (tigger transposable element derived 6)
- TOM1 (target of myb1 membrane trafficking protein)
- WASF3 (WASP family member 3)
- KDM8 (lysine demethylase 8 (putative))
- GPR35 (G protein-coupled receptor 35)
- LINC00260 (long independently transcribed non-coding RNA 260)
- ZNF408 (zinc finger protein 408)
- SALL2 (spalt like transcription factor 2)
- SLC16A6 (solute carrier family 16 member 6)
- CELP (carboxyl ester lipase pseudogene)
- SLITRK5 (SLIT and NTRK like family member 5)
- ALDOAP2 (ALDOA pseudogene 2)
- MUC6 (mucin 6, oligomeric mucus/gel-forming (gene/pseudogene))
- FBXL7 (F-box and leucine rich repeat protein 7)
- PDE7B (phosphodiesterase 7B)
- CDR2L (cerebellar degeneration related protein 2 like)
- BTF3P12 (basic transcription factor 3 pseudogene 12)
- ENTPD5 (ectonucleoside triphosphate diphosphohydrolase 5)
- NMUR1 (neuromedin U receptor 1)
- SCRT1 (scratch family transcriptional repressor 1)
- CDK20 (cyclin dependent kinase 20)
- UNC13A (unc-13 homolog A)
- CABP2 (calcium binding protein 2)
- PRR7 (proline rich 7, synaptic)
- MYH4 (myosin heavy chain 4)
- TAB1 (TGF-beta activated kinase 1 (MAP3K7) binding protein 1)
- SEZ6L2 (seizure related 6 homolog like 2)
- C8orf44 (chromosome 8 putative open reading frame 44)
